Organism: Homo sapiens
Source: Enrichr library LINCS L1000 Chem Pert
Set type: genes differentially expressed after treatment with a drug or compound
Resource: https://clue.io/

Up-regulated or higher (112):
SWAP70, EGR2, TSPAN4, PAPSS2, CD52, SULT1C2, IER5, RABGAP1, DUSP6, WDTC1, ITGBL1, CDK12, NAV2, ARID4B, GRN, GARRE1, AZGP1, PAN2, MAP1LC3B, KLF7, RELB, TP53I3, TTC17, CCNB1IP1, NPIPA1,
DDAH2, NT5E, PPFIBP2, FOXO4, WDR13, KDM5B, LOC399491, CAMLG, HOPX, MAOA, ENPP2, NOTCH2NLA, PROM1, P2RX4, STX1A, HBP1, GOLGA8A, CREBL2, EFEMP1, SLC16A6, GADD45A, WSB1, POSTN, NEK3, HTATIP2,
DCLK1, FOXO3, CCNG2, CDK19, CSNK2A2, IDS, IGBP1, KLHL24, MAP2K5, NBEA, TMSB15A, RCBTB2, FN1, PPL, FGFR2, SLC25A6, CDKN1B, CD44, LGALS8, RPS4Y1, SLC38A1, GPR137B, SYNE3, NEAT1, ZNF277,
CTDSP2, CCN2, DAPK1, IRAG2, CCN1, SLC7A7, PDGFC, VAT1, GPX4, EPAS1, GAA, AMDHD2, CHI3L1, GOLGA8B, MNT, SETDB1, PIK3IP1, PLAAT3, NUPR1, TSC22D3, GOLGA8H, DDIT3, LETMD1, ARMCX1, SPRED2,
MAFF, GSDMB, N4BP2L1, LMO3, TFPI, TCTA, SAT1, KLF6, DNAJB2, SNHG32, NPC1, IRS2

Down-regulated or lower (67):
SLC26A2, AK1, TK1, COTL1, MCM3, CXCL1, IGFBP3, NOP56, RFC5, GINS1, EIF5A, PSMD12, STRA13, POLE2, PSPH, G0S2, MAK16, NME1, HS3ST1, CCL2, C1QBP, IFRD2, NOLC1, CD74, FXYD3,
FABP5, FEN1, TNC, NME4, RGS2, PAICS, RCAN1, DTL, MLLT11, PPAT, MCM6, RRM2, SRSF7, PCNA, CXCL8, CLIC5, MCM5, NAT1, TFRC, GALNT3, DNAJA1, MED21, TFDP1, LEF1, TUSC3,
MRPL19, FAM162A, IGL, HNRNPAB, DDIT4, TUBG1, ITM2A, CDC6, SKP2, SRM, LUM, MCM10, SUB1, LGALS3BP, SORD, MYCBP, ALDH1A3

Gene list: LJP005 HCC515 24H-torin-2-0.12
